# CDK4 knockdown human GSE8866 sample 1987

Organism: Homo sapiens
Source: Enrichr library Gene Perturbations from GEO
Set type: genes differentially expressed after knockdown, knockout, mutation or overexpression of the named gene
Resource: http://www.ncbi.nlm.nih.gov/geo/

Up-regulated or higher (251):
BLOC1S4, TOMM70, ATP5MG, RWDD2B, ZNF423, HMGN1, SELENOH, MLLT11, CPNE8, NDUFB4, CHGA, COPS5, RGS4, H2BC8, BLOC1S6, SBDS, H2BC7, NDUFB8, BZW2, GDI2, RPS6, JTB, TMEM14C, GCH1, CCT6A,
FMC1, YIF1A, TSPAN3, H2BC21, PPP3CA, RPL11, DCX, LSM4, RPL23, TSPAN13, WDR12, NHP2, PABPC3, PRDX2, C14orf119, DDX1, RPS14P3, ATP6AP2, BEX1, SNRPF, EBPL, NIT2, CDH2, NSG2, NDUFS6,
TTC8, SEC31B, CCT2, ETFB, SF3B6, RPL36AL, PTPRO, HDDC2, GABARAP, TMEM106B, SEC61G, RELN, NCOA4, NORAD, PNMA1, UCHL3, KLHL8, IGF2, H2BC12L, TMEM167A, GLO1, FAM220A, RIDA, EEF1B2, TMT1A,
YWHAG, TIMMDC1, SSR4, SMIM26, LOC100129361, MT-ND3, BOLA2, BEX3, RPL6, GPX1, ITM2B, MPLKIP, CLNS1A, RPL15, BTF3, CNBP, RLIG1, EEF1A2, UCHL1, RPL13AP6, H2AC19, DDC, COLEC11, SKP1, NDUFA8,
TMA7, H2BC5, PIGP, NREP, STMN2, RAB10, EIF3E, PSMB5, SMDT1, RPS23, MXI1, ALDH2, AMZ2, SNRPD2, CSDE1, EPB41L4A-AS1, RPS4X, RPL9, ARPC1A, TIMM8B, RPL18AP3, HNRNPA0, RPL3, SCAND1, RGS2,
VIP, NDUFA13, RPL34, TMEM230, SCHIP1, MICOS13, NCBP2, BCHE, SCG5, FUNDC1, TOB1, SMIM19, DANCR, COX14, DYNLT1, NACA, GNPDA1, TXN, ARPC2, NDUFC2, OAT, ATP6V0E1, GAP43, ANKRD46, ARMCX1,
SNRPB2, SNHG6, MRPL33, SET, NDUFS2, PPA1, DUSP4, RPS8, MARCKSL1, MRPL24, EIF4A2, DPM1, SNURF, TOMM20, TOMM5, ETFA, EEF2, RPL27, TPT1, RPL8, ALDH9A1, LYPLA1, RRAGA, PRCD, DCXR,
SYT1, ATRAID, MTCH2, ADI1, TOMM7, RGS5, CCND1, NME1, RPS16, RPL7A, GCSHP5, MT-CO1, CBX3, C11orf96, RPS7, FIS1, DDAH1, RPS25, HACD3, H2BC12, GAL, RPL24, STARD3NL, DNAJA1, LOC158960,
PKIA, SERINC1, SLC35E2B, GLRX5, MT-CO2, MICU3, RARS1, ELAVL4, IARS1, TATDN1, MRPS33, RPL17, NDUFB11, PRPH, RAN, RAMP1, NBDY, KLHL13, ATP1B1, MIF, CHGB, SSB, ATP6V1F, COA4, NCBP2AS2,
PFDN2, H2AC25, ISCU, PPIL1, RPL26, DOK4, DECR1, PGAM2, H2AC6, PNN, RSL24D1, FAM216A, CPNE3, NSMCE1, RPL38, NDUFB1, OAZ1, TBCA, ATP6V1G1, LINC01003, MRPL36, TM2D3, GMFB, RPL35A, NSG1,
ANAPC11

Down-regulated or lower (349):
DTL, RBBP7, PRCP, PSMD14, EIF1AX, MRPS28, PLP2, MRPL37, MCM6, UBE2T, TUBB3, GPN1, PTDSS1, BUB1B, MRPL13, LRP11, MTX1, STRA13, RB1CC1, HMGN3, ID2, UHRF1, APOO, ACSL3, RNF11,
TCEAL7, NEFM, LBR, CDK2AP1, MLF2, USP1, CAPN2, PEG10, NDUFB3, LSM1, NUF2, PTTG1, ASS1, B2M, NPM1, UBR7, PFN2, FBL, PDCD10, PSMD2, FTL, GTF3C6, RCN2, CHCHD2, RRP1B,
CDKN3, PTMA, TUBB2A, DCTPP1, SSR2, UXT, ENO1, ZWILCH, TBPL1, H2AZ1, PRDX1, ZMPSTE24, MRPL51, NUSAP1, SDHB, RPS12, CDC26, CDC25B, SLBP, EIF2A, RBP1, UBC, NDUFA6, GGCT, GET3,
ANXA5, ARL6IP1, ACTB, CCNH, ATP5PB, NEFL, CENPW, CFL1, BEX4, RPN2, DBI, TUBB, DDX39A, SNRNP25, NEDD8, HIGD1A, ATP5MF, UBE2L3, LCLAT1, EIF5, DEK, KPNB1, STXBP1, LSM3, CLIC1,
CLTC, TUBG1, DPYSL2, HAND1, DNMT1, PKM, NDUFC1, EEF1D, COX6A1, RGS16, ENOPH1, SLC25A3, GAPDH, EMC4, PRDX6, VIM, CCNA2, PCLAF, EIF3H, CPLX1, ODC1, CYC1, TMEM183BP, BCAS2, CRNDE,
RPL32, PHF19, GNB2, KARS1, TYMS, PIR, EIF4H, HADHB, NIPSNAP2, SNHG1, PKD1P1, RNASEH2A, KDELR2, RAMAC, PRPS1, NCKAP1, ADRM1, RPL19, UBA2, ZNG1A, CKS1B, RFC2, RPL12, ASAP2, CDC20,
SNRPD3, RPL29, HMGN2, MSANTD3, VDAC2, PCNP, CENPK, FXYD6, CCT3, CPOX, TXNDC12, ITGB3BP, HINT1, SDHD, TUBA1C, DCTN3, THOC7, ERP29, DBF4, SNRNP27, CYSTM1, TRMT5, POLE3, ARMCX6, UBE2E3,
IL13RA2, UBE2S, PSMB3, DUSP12, SNHG16, CENPV, THAP12, MCM3, MRPL47, CRIP1, CNOT7, GMNN, DAD1, INA, GGH, PSMD1, GNB1, RPS20, CCNB1, PRC1, GLA, COX6C, LRRC47, ZNHIT3, NOP58,
GSTP1, ANP32E, EIF3J, CDK4, PCNA, LGALS1, RPL28, DNTTIP2, BOLA3, GTF3C2, MELK, PTMAP5, MTCH1, CALM1, RPS2, PPIA, MXRA7, UFD1, UBE2C, TPX2, HSP90AA1, FKBP1B, CCDC59, MCM2, ACTG1,
TUBB4B, PSMC1, NDUFS3, SNX7, HSD17B10, CHCHD3, PDZD11, ZWINT, ATP5MC3, S100A11, PSMB7, SLC25A6, PHB2, ARL6IP5, MCM5, DLK1, XRCC6, ORC6, XPO6, PTP4A2, LAPTM4A, PGRMC1, PPT1, ADH5, FEV,
SKA2, HSPA8, ILF2, TCEAL9, DUT, RFC4, CKS2, PSMA5, COX8A, RAD23B, B4GALT5, TMX2, SCRN1, H4C3, AKR1B1, MCM7, H2AZ2, MANF, TFRC, TMEM243, EIF3I, RACGAP1, ANXA2, SNRPG, SCG2,
POLR2J, BSCL2, RUMY4, MORF4L1, CTSA, SMC4, MAD2L1, HDAC1, MORF4, PSMD3, ZNF367, MIR1244-3, GTF2IP1, TRAK2, PRSS12, SLC7A5, ATP6V0C, HSP90AB1, DNAAF5, HIF1A, GINS1, SH2B3, ATP5MJ, POM121C, EIF1,
CMC2, AURKA, TIMP1, HAUS1, LYSMD2, IFT22, AP2M1, RRM2, GINS2, NSA2, SACK1D, BUD31, POP7, PBK, PSMD11, RPS29, GTF3A, TMEM97, HMGB2, NUP35, SLC38A1, FABP5, MRPL3, RPL22L1, SLC5A6,
MZT1, SRGAP2C, BRI3BP, KPNA2, CRMP1, RPA3, ATF4, TOP2A, RAB5IF, ARL5A, MAPK6, PRXL2A, COA6, HNRNPC, MRPL15, SEM1, CCT5, MRPL9, PSMB6, ALCAM, SLC25A5, PRR11, GATA2, CDKN2C

Study: GSE8866
